Set: CRCGN010_HEPG2_24H:H05
Species: Homo sapiens
Database: Harmonizome dataset Carcinogenome Chemical Perturbation Carcinogenicity Signatures
Description: methenamine 2.49 um perturbation at 24 h in HEPG2 (Carcinogenome)
Set type: small molecule perturbation
Association: gene-small molecule perturbation associations by differential expression of gene following small molecule perturbation
Measurement: gene expression by L1000 assay

Increased expression (31):
UBQLN2, ATP11B, GSTZ1, RRS1, PLSCR1, CCL2, NUDT9, P4HTM, INTS3, ABCC5, MLLT11, DHX29, MAP7, CBR3, DIPK1A, LCN2, PPARG, CYCS, SATB1, CHAC1, EPHA3, DYNLT3, KDM5A, STIMATE, SSBP2,
GRWD1, EVL, HLA-DMA, PBXIP1, NUP133, TREM1

Decreased expression (29):
GOLT1B, LAP3, TARBP1, SLC35F2, MRPS2, SCAND1, GADD45A, CASP7, CCNB2, VAT1, COG2, ZNF586, IARS2, SPAG4, NVL, SNX11, LSM6, DCK, YTHDF1, MAPK13, SESN1, GNAS, ARID5B, ETNK2, FIS1,
SUPV3L1, PDZD2, TBC1D13, MED27
